Set: Insoluble Proteins Enriched In Cerebellum Of 12 Wk R6/2 Mice Vs WT PMID29166617
Species: Mus musculus
Database: Enrichr library HDSigDB Mouse 2021
Study: PMID:29166617
Set type: gene signatures collected for Huntington's disease research
Resource: https://www.hdinhd.org/

Genes (94):
- Ppia (peptidylprolyl isomerase A)
- Map7d2 (MAP7 domain containing 2)
- Dip2c (disco interacting protein 2 homolog C)
- Rtf1 (RTF1, Paf1/RNA polymerase II complex component)
- Chmp2b (charged multivesicular body protein 2B)
- Atp1a2 (ATPase, Na+/K+ transporting, alpha 2 polypeptide)
- Cycs (cytochrome c, somatic)
- Hirip3 (HIRA interacting protein 3)
- Camk2g (calcium/calmodulin-dependent protein kinase II gamma)
- Smpd3 (sphingomyelin phosphodiesterase 3, neutral)
- Hnrnpa2b1 (heterogeneous nuclear ribonucleoprotein A2/B1)
- Actg2 (actin, gamma 2, smooth muscle, enteric)
- Mta2 (metastasis-associated gene family, member 2)
- Slc25a4 (solute carrier family 25 (mitochondrial carrier, adenine nucleotide translocator), member 4)
- Arglu1 (arginine and glutamate rich 1)
- Glul (glutamate-ammonia ligase)
- Pabpc1l (poly(A) binding protein, cytoplasmic 1-like)
- Ddx39b (DEAD box helicase 39b)
- Gapdhs (glyceraldehyde-3-phosphate dehydrogenase, spermatogenic)
- Hk1 (hexokinase 1)
- Cdc42bpa (CDC42 binding protein kinase alpha)
- Hnrnpa3 (heterogeneous nuclear ribonucleoprotein A3)
- Mpp2 (membrane protein, palmitoylated 2 (MAGUK p55 subfamily member 2))
- Vim (vimentin)
- Tubb2a (tubulin, beta 2A class IIA)
- Aldob (aldolase B, fructose-bisphosphate)
- Csl (citrate synthase like)
- Eef1a1 (eukaryotic translation elongation factor 1 alpha 1)
- Des (desmin)
- Pgk2 (phosphoglycerate kinase 2)
- Add3 (adducin 3)
- Pabpc5 (poly(A) binding protein, cytoplasmic 5)
- Sfpq (splicing factor proline/glutamine rich (polypyrimidine tract binding protein associated))
- Atp6v1b2 (ATPase, H+ transporting, lysosomal V1 subunit B2)
- Utp14a (UTP14A small subunit processome component)
- Nsf (N-ethylmaleimide sensitive fusion protein)
- Actb (actin, beta)
- Eno1b (enolase 1B, retrotransposed)
- Gnat2 (G protein subunit alpha transducin 2)
- Pgk1 (phosphoglycerate kinase 1)
- Acta2 (actin alpha 2, smooth muscle, aorta)
- Gapdhrt2 (glyceraldehyde-3-phosphate dehydrogenase, retrotransposed 2)
- Actg1 (actin, gamma, cytoplasmic 1)
- Ddx39a (DEAD box helicase 39a)
- Eno3 (enolase 3, beta muscle)
- Tuba1c (tubulin, alpha 1C)
- Zmynd8 (zinc finger, MYND-type containing 8)
- Aldoa (aldolase A, fructose-bisphosphate)
- Hsp90aa1 (heat shock protein 90, alpha (cytosolic), class A member 1)
- Slc25a3 (solute carrier family 25 (mitochondrial carrier, phosphate carrier), member 3)
- Gpd2 (glycerol phosphate dehydrogenase 2, mitochondrial)
- Trim2 (tripartite motif-containing 2)
- Got2 (glutamatic-oxaloacetic transaminase 2, mitochondrial)
- Hnrnpk (heterogeneous nuclear ribonucleoprotein K)
- Aco2 (aconitase 2, mitochondrial)
- Cltc (clathrin heavy chain)
- Gls (glutaminase)
- Atp6v0a1 (ATPase, H+ transporting, lysosomal V0 subunit A1)
- Pklr (pyruvate kinase liver and red blood cell)
- Gpd1 (glycerol-3-phosphate dehydrogenase 1 (soluble))
- Stxbp1 (syntaxin binding protein 1)
- Actc1 (actin, alpha, cardiac muscle 1)
- Eif4g3 (eukaryotic translation initiation factor 4 gamma, 3)
- Tuba1b (tubulin, alpha 1B)
- Dip2a (disco interacting protein 2 homolog A)
- Npm1 (nucleophosmin 1)
- Glud1 (glutamate dehydrogenase 1)
- Tubb3 (tubulin, beta 3 class III)
- Pabpc1 (poly(A) binding protein, cytoplasmic 1)
- Hnrnpc (heterogeneous nuclear ribonucleoprotein C)
- Tubb1 (tubulin, beta 1 class VI)
- Hspa8 (heat shock protein family A (Hsp70) member 8)
- Hspd1 (heat shock protein 1 (chaperonin))
- Tpi1 (triosephosphate isomerase 1)
- Gnas (GNAS complex locus)
- Alb (albumin)
- Hk2 (hexokinase 2)
- Krt8 (keratin 8)
- Wasf1 (WASP family, member 1)
- Tubal3 (tubulin, alpha-like 3)
- Arhgap21 (Rho GTPase activating protein 21)
- Acta1 (actin alpha 1, skeletal muscle)
- Tubb4a (tubulin, beta 4A class IVA)
- Acsl6 (acyl-CoA synthetase long-chain family member 6)
- Map6 (microtubule-associated protein 6)
- Tubb4b (tubulin, beta 4B class IVB)
- Ywhaz (tyrosine 3-monooxygenase/tryptophan 5-monooxygenase activation protein, zeta polypeptide)
- Tnik (TRAF2 and NCK interacting kinase)
- Cttn (cortactin)
- Gnao1 (guanine nucleotide binding protein, alpha O)
- Tra2a (transformer 2 alpha)
- Fam120a (family with sequence similarity 120, member A)
- Srp72 (signal recognition particle 72)
- Stxbp2 (syntaxin binding protein 2)
